Organism: Homo sapiens
Source: Enrichr library Disease Perturbations from GEO
Set type: genes differentially expressed in disease samples or models against controls
Resource: http://www.ncbi.nlm.nih.gov/geo/

Up-regulated or higher (186):
ACTB, ADAR, ALDOA, ALPL, APOC1, APOE, ARF3, ARPC1B, B2M, C1QB, C2CD5, CACNA2D2, CBX3, CCND2, CCT3, CD74, CD9, CDK2AP1, CENPA, CRIP1, CYAT1, CYBA, EEF1A1, EEF1B2, EEF1D,
EEF1G, EEF2, EIF3B, EIF3CL, EIF3K, EIF4EBP2, EMG1, ENO1, ENO2, EPHB4, ETHE1, ETV5, FBL, FKBP4, FLNA, FTL, GABARAPL1, GAPDH, GGCT, GPRC5A, GPX2, GSTP1, GTF2IP1, GUSBP11, H1-10,
H2BC12, HIC2, HLA-C, HLA-DPA1, HLA-DPB1, HLA-DRA, HMGA1, HNRNPA1, HSP90AB1, HSPB1, HSPD1, IER2, IFI27, IFI30, IFITM1, IFITM3, IGHA1, IGHG4, IGHM, IGKC, IGLV3-25, ISG15, JUP, LASP1, LDHB,
LOC100290036, LOC642817, MCL1, MCM7, MDK, MIF, MLEC, MSH2, MYBL2, NDUFAB1, NME1-NME2, NME2, NONO, NPIPB3, PDPN, PFN1, PHB2, PIM1, PIM2, PLOD1, POU5F1P3, PRDX1, PTBP1, PTMS, PTPN12,
RAC1, RACK1, RNF44, RPL10, RPL10A, RPL11, RPL12, RPL13A, RPL14, RPL17, RPL18, RPL18AP3, RPL19, RPL22, RPL23, RPL23A, RPL27, RPL27A, RPL28, RPL29, RPL3, RPL30, RPL31, RPL32, RPL36A,
RPL37, RPL38, RPL4, RPL41, RPL6, RPL7, RPL8, RPLP0, RPLP1, RPLP2, RPS10, RPS12, RPS13, RPS14, RPS15, RPS15A, RPS16, RPS17, RPS18, RPS19, RPS2, RPS21, RPS23, RPS24, RPS27,
RPS27A, RPS28, RPS3, RPS4X, RPS5, RPS7, RPS8, RPS9, RPSA2, SERPING1, SFI1, SLC25A3, SLC25A6, SLC2A3, SMAGP, SNORA21, SNRPB, SOX4, STOM, TCEA1, TCL1A, TEAD4, TFAP2C, TMSB4X, TOMM7,
TPI1, TPTEP1, TRIM28, TSPY3, TUBB, UNG, UPP1, UQCRH, XBP1, YWHAH, ZNF146

Down-regulated or lower (414):
ANXA2P3, CITED1, PABPC1, POLR2I, REEP1, PTTG1, CAPZA1, SAP18, TLE4, IGFBP7, MAP1LC3B, RNF6, YBX1, MDH1, ALG8, TSC22D1, CASC3, SMG7, KPNA2, OTUD4, SYCP1, CLDND1, PPP2CB, GGPS1, PIAS2,
LAMP1, SOX5, TBP, CCT2, BUD31, CDR2, CCT6B, LGALS1, CANX, DDX39A, SERPINA5, HPCAL1, HINT1, GMPS, RNF19B, SDHA, PIP5K1B, HSP90AA1, ALDH1A2, CYB5R3, PINK1, SEPTIN2, MLF1, TMEM59, ARL2BP,
SLC2A5, KDM3A, DRG1, EIF2B2, IFT88, NDUFC1, ATP6V1F, KRT10, SPA17, PSMD2, HNRNPA2B1, SYPL1, OPTN, TECR, TEX30, HIPK1, EPPIN, TMSB10, PJA2, TNP1, GABARAPL2, CCNA1, GPS2, COPS5, GAGE13,
HMGB2, FKBP6, NUCB2, TUBG1, PRM1, PTTG1IP, DXO, MYL12B, SPINT2, ODF1, PPM1G, H2AC7, STAR, GAGE12C, MAPRE3, RAB14, BAG1, GIGYF2, COX7A2, ACR, ARPC2, NDUFAF3, GGTLC1, AGPS, SMARCA2,
PRM2, SEPTIN10, PIBF1, DGCR6, KDM5B, GAPDHS, HAX1, DESI2, SEPTIN9, ELOC, SUGP2, EIF4A2, DYNLL1, MORF4L2, CDKN3, SPAG5, VCL, ART3, ALDH9A1, VDAC3, UTP18, EZR, PRNP, TTK, CRISP2,
PARK7, ERH, HSBP1, NDUFA2, PSMC1, INHBB, SUB1, SMARCA4, EIF5, NUP155, TRIM37, G3BP2, H2AZ1, TADA3, SCRG1, FBXO7, GET1, ISCU, LANCL1, ACTL6A, USP32P1, COX6C, PPP1CC, GNAS, GABARAP,
HMGN2, PSMA4, USP1, CALCOCO2, NDUFS7, ANKRD7, AP3S1, ACTA2, PCBP2, ATP2A2, NEK4, ELOB, PLAAT3, TAX1BP1, YBX3, TIPARP, SKP1, GLT8D1, SPATA31C1, XRCC6, PDXK, UTRN, CKB, STIP1, EIF4G2,
COIL, UPF3A, TRIP12, PSMC5, PSMD6, RAE1, MROH7, DLK1, SNX3, KARS1, PSMG1, H4C3, KIFAP3, KDM1A, LAPTM4A, HAGH, PEA15, PABPC4, PENK, BAG6, ELOVL5, H2AC18, STAT4, UQCRFS1, YPEL1,
NELFE, HDLBP, PRPS2, TSLIG3A, TEKT2, DYNLT1, SSNA1, CD164, TBL2, CETN3, EPS15, SNURF, PITRM1, HSPA4L, POLB, COX7C, TPGS2, PMS1, ELF2, AKAP4, BAZ2B, TPR, TSPYL5, PCMT1, GPX4,
TBPL1, TUBA3D, YWHAQ, TSSK2, NUP188, DAD1, ATP9A, HMGCS2, UQCRQ, SPARC, RNASE1, UBE2D2, PDE1A, PFDN5, LSM3, UBC, GYG1, KIF5C, MPC2, ZMYND10, KHDRBS3, ARF4, HBA1, CREM, AKAP3,
CADM1, PFKP, EIF3M, SETD3, TRIM13, VPS26A, NBPF9, CAPNS1, LOC81691, HBB, CSNK2B, INPP1, UBB, RFPL3S, MEA1, SERPINF1, TAF10, KTN1, ALDH1A1, CYB5R1, GTF2A2, DNALI1, UBE4A, PSMB1, SMARCA1,
TLE5, CRAT, TUBB4B, HADHA, PSMD4, BNIP3L, DR1, MYL6B, CIRBP, CEP43, HSPA1L, SRP9, SPARCL1, UBA2, ODF2, CLEC3B, PPP6C, CALM2, SPAG6, TUG1, CCIN, TCFL5, RRAGA, ZPBP, VAPA,
RAN, SUMO2, NPTN, EI24, RBP1, CCT7, BCAP31, DYRK3, VIM, PRKAR1A, TMX4, SERPINB6, KHDRBS1, ACADM, MYH11, AIMP2, ARF1, ALDH2, ARL4A, SLC25A46, PLK2, SPINK2, SRP14, HSPA5, TOMM34,
SSR2, DNAJA1, EPB41L3, NRDC, BSCL2, DHX30, PDHA2, ACOT13, TRAPPC8, LDHC, NAP1L4, AQP5, RAB11FIP5, C1D, MAGED1, IZUMO4, PALLD, CLU, COPS3, SLC30A1, DBI, MYL6, SH3GL3, TOB1, DAZAP2,
SMCP, CD99, SYNGR4, RTN4, DYNC1I2, CPE, CRYBG3, PEG3, SERPINE2, IMPA1, RAB1A, TAF9, PGRMC1, NDUFB5, RBBP4, HPRT1, PTGDS, TDRD7, RUVBL2, TLK2, HADHB, PTPA, DAZL, FTH1, ATXN2L,
TKTL1, BZW1, SHOC2, DECR1, FNDC3A, RYBP, CUL1, ACRV1, SLC7A5, PCYT2, CALM1, CKS2, APOA1, ZCCHC14, PPP1R7, ODC1, KIF2A, GSTM3, HSPA2, ABHD2, GSTA1, CRY1, PSMA6, TUBA3C, CPT1B,
GAGE8, CSE1L, ARL6IP1, RPL36AL, ATG9A, INSL3, SCCPDH, MTMR6, PSMB7, GLUL, COPE, CBX1, SOX9, DNAJB1

Set: testis seminoma DOID-5842 human GSE8607 sample 624
Study: GSE8607
